24hr hexachlorobenzene
Rattus norvegicus, Enrichr library TG GATES 2020

Set type: genes differentially expressed in rat or human cells and tissues after a compound
Resource: https://toxico.nibiohn.go.jp/english/

Genes (53):
- Angptl4 (angiopoietin-like 4)
- Anxa3 (annexin A3)
- Art5 (ADP-ribosyltransferase 5)
- Axin2 (axin 2)
- Bag2 (BAG cochaperone 2)
- Cemip2 (cell migration inducing hyaluronidase 2)
- Chmp4c (charged multivesicular body protein 4C)
- Cib2 (calcium and integrin binding family member 2)
- Cmc1 (C-x(9)-C motif containing 1)
- Crot (carnitine O-octanoyltransferase)
- Cxcl9 (C-X-C motif chemokine ligand 9)
- Cyfip2 (cytoplasmic FMR1 interacting protein 2)
- Cyp1a1 (cytochrome P450, family 1, subfamily a, polypeptide 1)
- Cyp1a2 (cytochrome P450, family 1, subfamily a, polypeptide 2)
- Cyp3a9 (cytochrome P450, family 3, subfamily a, polypeptide 9)
- Ech1 (enoyl-CoA hydratase 1)
- Fabp5 (fatty acid binding protein 5)
- Fasn (fatty acid synthase)
- Fbxl17l1 (F-box and leucine-rich repeat protein 17 like 1)
- Fnip1 (folliculin interacting protein 1)
- Fzd1 (frizzled class receptor 1)
- G6pc2 (glucose-6-phosphatase catalytic subunit 2)
- GM4961
- Gpm6a (glycoprotein m6a)
- Grtp1 (growth hormone regulated TBC protein 1)
- Irs2 (insulin receptor substrate 2)
- Irs3 (insulin receptor substrate 3)
- Itga6 (integrin subunit alpha 6)
- Klf4 (KLF transcription factor 4)
- Lgalsl (galectin-like)
- Mid1ip1 (MID1 interacting protein 1)
- Nfyb (nuclear transcription factor Y subunit beta)
- Pfkfb2 (6-phosphofructo-2-kinase/fructose-2,6-biphosphatase 2)
- Ppm1k (protein phosphatase, Mg2+/Mn2+ dependent, 1K)
- Prpf4b (pre-mRNA processing factor 4B)
- Pyroxd2 (pyridine nucleotide-disulphide oxidoreductase domain 2)
- Rab30 (RAB30, member RAS oncogene family)
- Rpia (ribose 5-phosphate isomerase A)
- Simc1 (SUMO-interacting motifs containing 1)
- Slc22a4 (solute carrier family 22 member 4)
- Slc39a4 (solute carrier family 39 member 4)
- Smim24 (small integral membrane protein 24)
- Smim3 (small integral membrane protein 3)
- Sult2b1 (sulfotransferase family 2B member 1)
- Thbd (thrombomodulin)
- Thrsp (thyroid hormone responsive)
- Tlcd3a (TLC domain containing 3A)
- Tnfrsf9 (TNF receptor superfamily member 9)
- Tomt (transmembrane O-methyltransferase)
- Tstd1 (thiosulfate sulfurtransferase like domain containing 1)
- Ugt2b1 (UDP glucuronosyltransferase 2 family, polypeptide B1)
- Vav2 (vav guanine nucleotide exchange factor 2)
- Zfp212 (Zinc finger protein 212)
